Organism: Mus musculus
Source: Enrichr library HDSigDB Mouse 2021
Set type: gene signatures collected for Huntington's disease research
Resource: https://www.hdinhd.org/

Genes (98):
- Nwd2 (NACHT and WD repeat domain containing 2)
- Satb2 (special AT-rich sequence binding protein 2)
- Arhgap23 (Rho GTPase activating protein 23)
- Ahcyl2 (S-adenosylhomocysteine hydrolase-like 2)
- Cflar (CASP8 and FADD-like apoptosis regulator)
- Abcc1 (ATP-binding cassette, sub-family C member 1)
- Tspan17 (tetraspanin 17)
- Plec (plectin)
- Zdhhc5 (zinc finger, DHHC domain containing 5)
- Hrh2 (histamine receptor H2)
- Nfib (nuclear factor I/B)
- Pde1a (phosphodiesterase 1A, calmodulin-dependent)
- Pdzd9 (PDZ domain containing 9)
- Arhgap19 (Rho GTPase activating protein 19)
- Pkp4 (plakophilin 4)
- Tmem229a (transmembrane protein 229A)
- Tbr1 (T-box brain transcription factor 1)
- Fezf2 (Fez family zinc finger 2)
- Rorb (RAR-related orphan receptor beta)
- Bach2 (BTB and CNC homology, basic leucine zipper transcription factor 2)
- Foxn3 (forkhead box N3)
- Npc2 (NPC intracellular cholesterol transporter 2)
- Hdac4 (histone deacetylase 4)
- Sptbn2 (spectrin beta, non-erythrocytic 2)
- Cndp2 (CNDP dipeptidase 2)
- Pde3a (phosphodiesterase 3A, cGMP inhibited)
- Grk3 (G protein-coupled receptor kinase 3)
- Slc8a1 (solute carrier family 8 (sodium/calcium exchanger), member 1)
- Satb1 (special AT-rich sequence binding protein 1)
- Hs3st2 (heparan sulfate (glucosamine) 3-O-sulfotransferase 2)
- Gart (phosphoribosylglycinamide formyltransferase)
- Lpgat1 (lysophosphatidylglycerol acyltransferase 1)
- Sqle (squalene epoxidase)
- Sptbn1 (spectrin beta, non-erythrocytic 1)
- Syt10 (synaptotagmin X)
- Klhl29 (kelch-like 29)
- Ccng1 (cyclin G1)
- Maml3 (mastermind like transcriptional coactivator 3)
- Etv5 (ets variant 5)
- Tmem229b (transmembrane protein 229B)
- Ephb6 (Eph receptor B6)
- Kif20a (kinesin family member 20A)
- Pdzrn3 (PDZ domain containing RING finger 3)
- Col19a1 (collagen, type XIX, alpha 1)
- Wfs1 (wolframin ER transmembrane glycoprotein)
- Nxpe3 (neurexophilin and PC-esterase domain family, member 3)
- Agpat3 (1-acylglycerol-3-phosphate O-acyltransferase 3)
- Tyw3 (tRNA-yW synthesizing protein 3 homolog (S. cerevisiae))
- Tmeff2 (transmembrane protein with EGF-like and two follistatin-like domains 2)
- Vash1 (vasohibin 1)
- Mboat2 (membrane bound O-acyltransferase domain containing 2)
- Cyp26b1 (cytochrome P450, family 26, subfamily b, polypeptide 1)
- Pxn (paxillin)
- Exph5 (exophilin 5)
- Asb6 (ankyrin repeat and SOCS box-containing 6)
- Utp23 (UTP23 small subunit processome component)
- Iqck (IQ motif containing K)
- B3galt2 (UDP-Gal:betaGlcNAc beta 1,3-galactosyltransferase, polypeptide 2)
- Pom121 (nuclear pore membrane protein 121)
- Nqo2 (N-ribosyldihydronicotinamide quinone reductase 2)
- Lrfn4 (leucine rich repeat and fibronectin type III domain containing 4)
- Nde1 (nudE neurodevelopment protein 1)
- Tax1bp1 (Tax1 (human T cell leukemia virus type I) binding protein 1)
- Snx33 (sorting nexin 33)
- Wbp1 (WW domain binding protein 1)
- Ado (2-aminoethanethiol dioxygenase)
- Rnf26 (ring finger protein 26)
- Ak3 (adenylate kinase 3)
- Pip4k2a (phosphatidylinositol-5-phosphate 4-kinase, type II, alpha)
- Dus2 (dihydrouridine synthase 2)
- Ephb2 (Eph receptor B2)
- Sptan1 (spectrin alpha, non-erythrocytic 1)
- Txndc11 (thioredoxin domain containing 11)
- Csgalnact1 (chondroitin sulfate N-acetylgalactosaminyltransferase 1)
- Mapk8ip2 (mitogen-activated protein kinase 8 interacting protein 2)
- Galnt9 (polypeptide N-acetylgalactosaminyltransferase 9)
- Trim9 (tripartite motif-containing 9)
- Dennd11 (DENN domain containing 11)
- Obscn (obscurin, cytoskeletal calmodulin and titin-interacting RhoGEF)
- Nol4l (nucleolar protein 4-like)
- Ank2 (ankyrin 2, brain)
- Slc36a1 (solute carrier family 36 (proton/amino acid symporter), member 1)
- Nagpa (N-acetylglucosamine-1-phosphodiester alpha-N-acetylglucosaminidase)
- Deaf1 (DEAF1, transcription factor)
- Samd1 (sterile alpha motif domain containing 1)
- Kank1 (KN motif and ankyrin repeat domains 1)
- Kcng1 (potassium voltage-gated channel, subfamily G, member 1)
- Fmnl1 (formin-like 1)
- Kcnh1 (potassium voltage-gated channel, subfamily H (eag-related), member 1)
- Cecr2 (CECR2, histone acetyl-lysine reader)
- Rps6ka2 (ribosomal protein S6 kinase A2)
- Xylb (xylulokinase homolog (H. influenzae))
- Sst (somatostatin)
- Sorbs2 (sorbin and SH3 domain containing 2)
- Nr4a2 (nuclear receptor subfamily 4, group A, member 2)
- Pabpc1 (poly(A) binding protein, cytoplasmic 1)
- Zfc3h1 (zinc finger, C3H1-type containing)
- Etv6 (ets variant 6)

Gene set: Genes Down-Regulated In iSPNs Of 3 Mon HdhQ50 Vs HdhQ20 PMID32681824
Study: PMID:32681824
